Foxo1 KO mouse GSE40655 sample 508
Mus musculus, Enrichr library Gene Perturbations from GEO

Study: GSE40655
Set type: genes differentially expressed after knockdown, knockout, mutation or overexpression of the named gene
Resource: http://www.ncbi.nlm.nih.gov/geo/

Up-regulated or higher (356):
Fabp5, Shcbp1, Irf8, Eomes, Cmpk2, 1700097N02Rik, Ddit4, Isg15, Rai14, Ccl8, Sv2c, Alcam, Psmc3ip, Trip13, Uhrf1, Jdp2, Ccr1, Ehd1, Sowahc, Nuf2, Brip1, Tpx2, Cmtm7, Penk, Rps6ka6,
Kif4, Mki67, Lonrf1, Gcnt1, Ccrl2, Niban2, Smc2, Acoxl, Slc52a3, Dynlt5, Lig1, Arl4a, Cables1, Serpina3g, Arl5a, Neb, 4930579G24Rik, Cdca2, Kif11, Csprs, 9630013D21Rik, Kcnk6, Bst2, B4galnt4, Arnt2,
Rfc3, Klf12, 1500009L16Rik, E2f8, Spag5, Ect2, Rnase4, Crybg2, Pclaf, Slc66a3, Bub1, Lrr1, H2-Eb1, Rad51ap1, Sema4a, Il12rb1, Padi2, Cacnb4, Rad54l, Lipm, Trav6-3, Birc5, Gjb2, Rfc4, Sgip1,
Ttk, Gbp6, Dkkl1, Gpr171, LOC102631981, Haus4, Jchain, Pbk, Mreg, Ccne1, Iglc2, Stmn1, Klrg1, Ncapg2, Socs3, Cdca8, Psmb9, LHFP, Parpbp, Trgv3, Diaph3, 2310031A07Rik, Zbp1, Cdca5, Ifitm1,
Kif20a, Ell2, Ube2t, Sgk1, Gbp10, Nkg7, Sgo1, Igkv6-23, Havcr2, Ccl5, Prc1, Cd70, Ctla2b, Scpep1, Klrc1, Isg20, Espl1, Lmnb1, Syce2, Neil3, Ggt1, Tgfb3, Ndc80, Hmgb2, 6230424C14Rik,
Pimreg, BC023105, Cripto, Tex52, Chst15, Mlf1, Zwilch, Tcf19, Dscc1, Depdc1b, Cdkn1a, GM3601, Sgo2a, Lgals1, Ifitm3, Nhsl2, Gpsm2, Snai2, Zfand4, Rad51, Tgm2, Fkbp2, Soat2, Cdc25c, Plk1,
S100a6, Ncaph, Esco2, Il10, E2f7, Tnfrsf9, Itpripl2, Spc25, Baiap3, Mafg, Spc24, Depdc1a, Cdc20, Gpr160, Ccn2, Adam8, Kctd12, Cdkn3, Lair1, Cd5l, Slc16a6, Eme1, Ighg1, Prss16, Casp4,
Ifitm2, Rap1gap2, Iigp1, H2-Aa, Tasl, H2-Q8, Haspin, Tm6sf1, Il4, Slc15a3, Ccr2, Ccl1, Anxa1, Litaf, Tbx21, Tnfsf9, Crispld2, Ccdc102a, Nefm, Cdk1, Asf1b, H3c2, F2r, Tapbpl, Runx2,
Fabp4, Cst7, Rundc3b, Cenpl, Septin10, Misp3, Abcb1a, Asb2, Cenpw, Ifi205, A030001D16Rik, Mx1, Castor1, 6430571L13Rik, Kif22, Cxcr6, Ang, Higd1c, Aurkb, Kif18b, Ckap2l, Glrx, Cenpp, Dsg2, Melk,
Casp1, Plxdc1, Ccne2, Ncapg, Adam9, Spdl1, H2ax, Syne3, Ube2c, Stil, Prdm1, Slamf7, Jag1, Sec24d, Gmnn, D17H6S56E-5, Cela1, Uap1, Peli2, Ccr5, Sytl3, Xcl1, Ccl3, Kntc1, Tk1,
Klrd1, Cd209b, Ccnb1, Bcl3, Creld2, Ifng, Wls, Piwil2, Adgrg5, Atp8b4, Gas2l3, Ccna2, Cxcl10, Sdr39u1, Fbxo5, Plin2, Gins2, Cks2, Trgv1, Apobr, Chsy1, Pmaip1, Il18rap, P2ry14, Dpy19l1,
Tirap, Cenpn, Cks1b, Plk4, Ckap2, Lgals7, Lilrb4a, Gadd45g, Cenpe, Cxcr3, Ly6a, Cd74, Dlgap5, S100a8, Macir, Krt18, H2-Q6, Ctla2a, Id2, Rrm2, Fasl, Sdf2l1, Odc1, Epas1, Knl1,
Marcks, Mt1, Areg, Tpi1, Ebi3, Tipin, Nck2, Ccnb2, Kif23, Ermn, Cep55, Gzma, Fnip2, Clhc1, Arhgap11a, Mad2l1, Ndrg1, Parp12, Plac8, Lgals3, Cd200r4, H2ac23, Eif4e3, Gzmb, Klf11,
Hmmr, Rap2a, Mlkl, Arhgef39, Ada, Clspn, Fut7, Cebpb, Cenph, Nek2, Coxfa4l3, Actn2, D330040H18Rik, Scin, Slco3a1, Ccnf, Ddias, Insl6, Cdc6, Cenpi, Gm17586, Fam20a, Kcnj15, Cysltr2, Fam241b,
Cemip2, Il17rb, Edaradd, Nid2, Igkv8-30, Tbc1d2

Down-regulated or lower (244):
1110032F04Rik, 1110059G02Rik, 1200015M12Rik, 1810006J02Rik, 2310035P21Rik, 2310050P20Rik, 3110047M12Rik, 3930401B19Rik, 4832441B07Rik, 4833423F13Rik, 4930431P03Rik, 5330403D14Rik, 5330406M23Rik, 5730458M16Rik, 5830407E08Rik, 5830435N17Rik, 5830436I19RIK, 5830456J23Rik, 5930405F01Rik, 6720418B01Rik, 8030494B02RIK, 9030425P06Rik, 9030622M22Rik, 9130004J05Rik, 9530067D14Rik,
9930031P18Rik, A130001G05Rik, A130040G06RIK, A130040M12Rik, A530021J07Rik, A630023P12Rik, Abcg2, Abtb3, Actg2, Actn1, Adamts6, Adh1, Adipoq, Adk, Adrb2, Aff3, AI131651, AI464196, Aldh6a1, Ampd1, Ampd3, Apobec2, Apol9b, Arhgap5, Arrb1,
Art2b, Atp1b1, B830007D08Rik, Bach2, Bambi-ps1, BB070754, BB163080, Bckdhb, Bcl2, Bcl2l11, Btla, C130051F05Rik, C430003N24Rik, C77626, Cacna2d4, Camk1d, Capn3, Card6, Cc2d2a, Ccdc126, Ccr6, Ccr7, Ccs, Cd200, Cd28,
Cd55, Cd9, Cd96, Cdkn1c, Cerk, Ces2c, Cldn25, Cmah, Cnksr3, Cnn3, Crlf3, Cyria, D11Ertd80e, D130051D11Rik, D130062J21Rik, D15Ertd509e, D15Wsu126e, D3Ertd258e, D5Ertd121e, D5Ertd798e, D730035F11Rik, D930003E18Rik, D9Wsu90e, Dapl1, Dbp,
Dcpp2, Decr1, Dgka, Dipk1a, Dph5, Dusp6, E430024C06RIK, Egr2, Emb, Ephx1, Etfbkmt, Evl, F13a1, F2rl1, Fam124b, Fam3c, Filip1l, Foxp1, G0s2, Gbe1, Gm11346, Gm15708, GM19270, Gm19313, GM20265,
Gm2682, GM3626, Gm4274, Gm8369, Gpr15, Gpr155, Gpr34, Gpr83, Gsta4, H2-Ob, Homer1, Ift80, Igf1r, Igfbp4, Il6ra, Il6st, Il7r, Inpp4b, Inpp5a, Inpp5f, Irf6, Itga4, Itga6, Itgb8, Itih5,
Itm2a, Kctd12b, Klhl6, Lclat1, Lncpint, LOC100503297, LOC100504348, LOC75771, Lrig1, Mcoln3, Mex3b, Mgst2, Mirt1, Ms4a4d, Mtss1, Myo6, Ncmap, Ndrg2, Neurl3, Nipal1, Nod1, Npas4, Nrn1, Nrp1, Nsg2,
Nt5e, Id3, Ovgp1, P4ha1, Pagr1a, Pde2a, Pde4b, Pde7a, Pgm2l1, Pgpep1l, Pik3r5, Pnpla7, Poglut3, Prg4, Pros1, Pstpip2, Ptger2, Pus7, Rab3ip, Rapgef6, Reck, Resf1, Rexo2, Rflnb, Rgs2,
Rras2, Sall2, Sec24a, Selenop, Sell, Selp, Sesn1, Sh2d1a, Sh3bgrl2, Slamf6, Slc25a33, Slc28a2, Slc49a4, Slc4a7, Slc9b2, Smox, Xdh, Spaca1, Ssbp2, St8sia6, Susd1, Sytl2, Tagap1, Tcp11l2, Tdrp,
Tent5c, Timm9, Tmem64, Tmprss13, Tnfrsf25, Trat1, Trib2, Trps1, Tsc22d1, Ttc28, Tubb2b, Ubash3b, Ugcg, Usp28, Zbtb18, Zfp53, Zfp647, Zfp827, Zswim6
